LJP007 HEPG2 24H-tivantinib-1.11
Homo sapiens, Enrichr library LINCS L1000 Chem Pert

Set type: genes differentially expressed after treatment with a drug or compound
Resource: https://clue.io/

Up-regulated or higher (26):
ANXA3, CD47, CD55, CDKN1A, CXCL14, CXCL8, EPCAM, FBP1, GCH1, GSTM3, IL32, JCHAIN, LYZ, MLPH, NEBL, OXTR, PDZK1IP1, RGS5, STK17A, TFF1, TOB1, TPBG, TTC39A, UCP2, UGCG,
VNN1

Down-regulated or lower (30):
ME2, SMAD1, CD34, ID3, SCRG1, KRT5, SERPINB2, GTF2A2, MBP, OAS2, PLTP, HOXB7, TIMP3, ZWINT, MRPS16, CAMK2N1, F13A1, COL15A1, TOP2A, UBE2C, BEX4, MELK, H1-0, CD200, CDK1,
PLA2G2A, CD24, LRIG1, S100A8, IGFBP6
